# sulfaphenazole-1673

Organism: Homo sapiens
Source: Harmonizome dataset CMAP Signatures of Differentially Expressed Genes for Small Molecules
Set type: small molecule perturbation
Association: gene-small molecule associations by differential expression of gene following small molecule perturbation
Measurement: gene expression by microarray

Increased expression (100):
- AAGAB (alpha and gamma adaptin binding protein)
- ADCY9 (adenylate cyclase 9)
- ADISSP (adipose secreted signaling protein)
- AP2A2 (adaptor related protein complex 2 subunit alpha 2)
- ARHGEF10 (Rho guanine nucleotide exchange factor 10)
- ARID3B (AT-rich interaction domain 3B)
- ATP11A (ATPase phospholipid transporting 11A)
- B9D1 (B9 domain containing 1)
- BAIAP2 (BAR/IMD domain containing adaptor protein 2)
- BTF3P12 (basic transcription factor 3 pseudogene 12)
- C19orf73 (chromosome 19 open reading frame 73)
- CA4 (carbonic anhydrase 4)
- CACNA1H (calcium voltage-gated channel subunit alpha1 H)
- CD82 (CD82 molecule)
- CDC37 (cell division cycle 37, HSP90 cochaperone)
- CEP104 (centrosomal protein 104)
- CFAP410 (cilia and flagella associated protein 410)
- CNTN1 (contactin 1)
- CRABP1 (cellular retinoic acid binding protein 1)
- CYRIB (CYFIP related Rac1 interactor B)
- DCAF8 (DDB1 and CUL4 associated factor 8)
- DDX11 (DEAD/H-box helicase 11)
- DGKZ (diacylglycerol kinase zeta)
- DMAC2L (distal membrane arm assembly component 2 like)
- DMWD (DM1 locus, WD repeat containing)
- DOCK4 (dedicator of cytokinesis 4)
- DTX2 (deltex E3 ubiquitin ligase 2)
- E2F1 (E2F transcription factor 1)
- ELK1 (ETS transcription factor ELK1)
- EMID1 (EMI domain containing 1)
- FBXL15 (F-box and leucine rich repeat protein 15)
- FKBP10 (FKBP prolyl isomerase 10)
- G6PC3 (glucose-6-phosphatase catalytic subunit 3)
- GAMT (guanidinoacetate N-methyltransferase)
- GDPD5 (glycerophosphodiester phosphodiesterase domain containing 5)
- GLP1R (glucagon like peptide 1 receptor)
- GOSR2 (golgi SNAP receptor complex member 2)
- GPR143 (G protein-coupled receptor 143)
- HDAC5 (histone deacetylase 5)
- IKBKE (inhibitor of nuclear factor kappa B kinase subunit epsilon)
- ING1 (inhibitor of growth family member 1)
- KCNG1 (potassium voltage-gated channel modifier subfamily G member 1)
- KDM4C (lysine demethylase 4C)
- KIAA0319L (KIAA0319 like)
- KMT2A (lysine methyltransferase 2A)
- KRIT1 (KRIT1 ankyrin repeat containing)
- KYAT1 (kynurenine aminotransferase 1)
- LAMC2 (laminin subunit gamma 2)
- LMF2 (lipase maturation factor 2)
- LMNB1 (lamin B1)
- LSM14B (LSM family member 14B)
- LSM7 (LSM7 homolog, U6 small nuclear RNA and mRNA degradation associated)
- MAP3K8 (mitogen-activated protein kinase kinase kinase 8)
- MARS1 (methionyl-tRNA synthetase 1)
- MC1R (melanocortin 1 receptor)
- MCOLN3 (mucolipin TRP cation channel 3)
- MST1L (macrophage stimulating 1 like (pseudogene))
- MUC5B (mucin 5B, oligomeric mucus/gel-forming)
- NAB2 (NGFI-A binding protein 2)
- NCALD (neurocalcin delta)
- NFKBIB (NFKB inhibitor beta)
- NUDT18 (nudix hydrolase 18)
- PAOX (polyamine oxidase)
- PATJ (PATJ crumbs cell polarity complex component)
- PATZ1 (POZ/BTB and AT hook containing zinc finger 1)
- PCDHB13 (protocadherin beta 13)
- PLEC (plectin)
- PPP2R1A (protein phosphatase 2 scaffold subunit Aalpha)
- PPP2R5B (protein phosphatase 2 regulatory subunit B'beta)
- PSD4 (pleckstrin and Sec7 domain containing 4)
- RARA (retinoic acid receptor alpha)
- RIN2 (Ras and Rab interactor 2)
- RND2 (Rho family GTPase 2)
- RPL23AP32 (ribosomal protein L23a pseudogene 32)
- RPUSD2 (RNA pseudouridine synthase domain containing 2)
- S100A11 (S100 calcium binding protein A11)
- SAFB2 (scaffold attachment factor B2)
- SAYSD1 (SAYSVFN motif domain containing 1)
- SEMA3F (semaphorin 3F)
- SLC25A37 (solute carrier family 25 member 37)
- SMAD3 (SMAD family member 3)
- SMARCD3 (SWI/SNF related BAF chromatin remodeling complex subunit D3)
- SMC1A (structural maintenance of chromosomes 1A)
- SPINK5 (serine peptidase inhibitor Kazal type 5)
- STX7 (syntaxin 7)
- SYK (spleen associated tyrosine kinase)
- TAF1C (TATA-box binding protein associated factor, RNA polymerase I subunit C)
- TEAD3 (TEA domain transcription factor 3)
- TMEM184C (transmembrane protein 184C)
- TPMT (thiopurine S-methyltransferase)
- UBOX5 (U-box domain containing 5)
- UNC45A (unc-45 myosin chaperone A)
- USP48 (ubiquitin specific peptidase 48)
- WDR25 (WD repeat domain 25)
- WFDC2 (WAP four-disulfide core domain 2)
- WWTR1 (WW domain containing transcription regulator 1)
- ZBTB48 (zinc finger and BTB domain containing 48)
- ZCCHC24 (zinc finger CCHC-type containing 24)
- ZNF324 (zinc finger protein 324)
- ZNF552 (zinc finger protein 552)

Decreased expression (99):
- ZNF91 (zinc finger protein 91)
- PCYOX1 (prenylcysteine oxidase 1)
- ZNF12 (zinc finger protein 12)
- RBM42 (RNA binding motif protein 42)
- SMCO4 (single-pass membrane protein with coiled-coil domains 4)
- AHDC1 (AT-hook DNA binding motif containing 1)
- TMEM260 (transmembrane protein 260)
- UNKL (unk like zinc finger)
- TRIM25 (tripartite motif containing 25)
- KIF3A (kinesin family member 3A)
- DCLRE1A (DNA cross-link repair 1A)
- KIAA0894
- KLK5 (kallikrein related peptidase 5)
- MFHAS1 (multifunctional ROCO family signaling regulator 1)
- HELLS (helicase, lymphoid specific)
- NR1D2 (nuclear receptor subfamily 1 group D member 2)
- EPPK1 (epiplakin 1)
- SPIN1 (spindlin 1)
- MITF (melanocyte inducing transcription factor)
- GTPBP8 (GTP binding protein 8)
- TIPRL (TOR signaling pathway regulator)
- GBP2 (guanylate binding protein 2)
- ZNF148 (zinc finger protein 148)
- GLI3 (GLI family zinc finger 3)
- MAP3K2 (mitogen-activated protein kinase kinase kinase 2)
- SNORA21 (small nucleolar RNA, H/ACA box 21)
- CHAC1 (ChaC glutathione specific gamma-glutamylcyclotransferase 1)
- SLC16A6 (solute carrier family 16 member 6)
- SMG1 (SMG1 nonsense mediated mRNA decay associated PI3K related kinase)
- ZXDC (ZXD family zinc finger C)
- FKBP14 (FKBP prolyl isomerase 14)
- H2AC14 (H2A clustered histone 14)
- RBBP5 (RB binding protein 5, histone lysine methyltransferase complex subunit)
- ZNF14 (zinc finger protein 14)
- DNAL4 (dynein axonemal light chain 4)
- FICD (FIC domain protein adenylyltransferase)
- SLC16A7 (solute carrier family 16 member 7)
- KLHL27 (kelch like family member 27)
- ANKRD11 (ankyrin repeat domain 11)
- GPR87 (G protein-coupled receptor 87)
- PTER (phosphotriesterase related)
- NPFFR1 (neuropeptide FF receptor 1)
- MAGT1 (magnesium transporter 1)
- ZNF141 (zinc finger protein 141)
- ZNF654 (zinc finger protein 654)
- LZTS3 (leucine zipper tumor suppressor family member 3)
- IRF2BP1 (interferon regulatory factor 2 binding protein 1)
- GMEB1 (glucocorticoid modulatory element binding protein 1)
- GUSBP3 (GUSB pseudogene 3)
- SLC38A1 (solute carrier family 38 member 1)
- NAA15 (N-alpha-acetyltransferase 15, NatA auxiliary subunit)
- ZNF668 (zinc finger protein 668)
- ZNF573 (zinc finger protein 573)
- ITGA2 (integrin subunit alpha 2)
- PDP1 (pyruvate dehydrogenase phosphatase catalytic subunit 1)
- DCAF16 (DDB1 and CUL4 associated factor 16)
- SYNJ2BP (synaptojanin 2 binding protein)
- SOX12 (SRY-box transcription factor 12)
- GALNT6 (polypeptide N-acetylgalactosaminyltransferase 6)
- MED1 (mediator complex subunit 1)
- CCNT1 (cyclin T1)
- SLC26A2 (solute carrier family 26 member 2)
- UBE2W (ubiquitin conjugating enzyme E2 W)
- MMP9 (matrix metallopeptidase 9)
- FGD6 (FYVE, RhoGEF and PH domain containing 6)
- GINS4 (GINS complex subunit 4)
- NDUFB6 (NADH:ubiquinone oxidoreductase subunit B6)
- POLH (DNA polymerase eta)
- TRIM66 (tripartite motif containing 66)
- CLUHP3 (CLUH pseudogene 3)
- H4C3 (H4 clustered histone 3)
- HP1BP3 (heterochromatin protein 1 binding protein 3)
- LYRM2 (LYR motif containing 2)
- PTCD2 (pentatricopeptide repeat domain 2)
- CERT1 (ceramide transporter 1)
- RAB3A (RAB3A, member RAS oncogene family)
- CCDC15 (coiled-coil domain containing 15)
- ENTPD7 (ectonucleoside triphosphate diphosphohydrolase 7)
- PRKAB2 (protein kinase AMP-activated non-catalytic subunit beta 2)
- DSCAM (DS cell adhesion molecule)
- DACH1 (dachshund family transcription factor 1)
- ZC2HC1A (zinc finger C2HC-type containing 1A)
- TGFBRAP1 (transforming growth factor beta receptor associated protein 1)
- FLT4 (fms related receptor tyrosine kinase 4)
- NFAT5 (nuclear factor of activated T cells 5)
- IRF7 (interferon regulatory factor 7)
- KIFC1 (kinesin family member C1)
- CPAP (centrosome assembly and centriole elongation protein)
- WWC2 (WW and C2 domain containing 2)
- BAX (BCL2 associated X, apoptosis regulator)
- ZBTB38 (zinc finger and BTB domain containing 38)
- ZNF124 (zinc finger protein 124)
- UGCG (UDP-glucose ceramide glucosyltransferase)
- GATC (glutamyl-tRNA amidotransferase subunit C)
- SLC25A28 (solute carrier family 25 member 28)
- EPHA4 (EPH receptor A4)
- SH3BGR (SH3 domain binding glutamate rich protein)
- IFT22 (intraflagellar transport 22)
- ANKRD36B (ankyrin repeat domain 36B)
